# CPC019 HT29 6H-BRD-K17953061-10.0

Organism: Homo sapiens
Source: Enrichr library LINCS L1000 Chem Pert
Set type: genes differentially expressed after treatment with a drug or compound
Resource: https://clue.io/

Up-regulated or higher (26):
- EDA (ectodysplasin A)
- APAF1 (apoptotic peptidase activating factor 1)
- DMWD (DM1 locus, WD repeat containing)
- ERG28 (ergosterol biosynthesis 28 homolog)
- NOTCH2 (notch receptor 2)
- SYNRG (synergin gamma)
- IDH3G (isocitrate dehydrogenase (NAD(+)) 3 non-catalytic subunit gamma)
- ATP6V0A1 (ATPase H+ transporting V0 subunit a1)
- CEP76 (centrosomal protein 76)
- C6orf120 (chromosome 6 open reading frame 120)
- PAX8 (paired box 8)
- COPE (coat protein complex I subunit epsilon)
- BCLAF1 (BCL2 associated transcription factor 1)
- RTN3 (reticulon 3)
- EPOR (erythropoietin receptor)
- ANXA2P1 (annexin A2 pseudogene 1)
- TCF3 (transcription factor 3)
- BCKDHB (branched chain keto acid dehydrogenase E1 subunit beta)
- CDK10 (cyclin dependent kinase 10)
- DICER1 (dicer 1, ribonuclease III)
- CBLL1 (Cbl proto-oncogene like 1)
- ITGA2B (integrin subunit alpha 2b)
- TBC1D1 (TBC1 domain family member 1)
- HTR3A (5-hydroxytryptamine receptor 3A)
- CAPN10 (calpain 10)
- AGRN (agrin)

Down-regulated or lower (48):
- HIF1AN (hypoxia inducible factor 1 subunit alpha inhibitor)
- RALA (RAS like proto-oncogene A)
- SH3BP5 (SH3 domain binding protein 5)
- MNAT1 (MNAT1 component of CDK activating kinase)
- CYLD (CYLD lysine 63 deubiquitinase)
- CYP7B1 (cytochrome P450 family 7 subfamily B member 1)
- ADAM22 (ADAM metallopeptidase domain 22)
- FKSG49 (hepatocellular carcinoma-associated antigen HCA25b)
- AURKA (aurora kinase A)
- P4HTM (prolyl 4-hydroxylase, transmembrane)
- MELK (maternal embryonic leucine zipper kinase)
- ALOX12 (arachidonate 12-lipoxygenase, 12S type)
- HROB (homologous recombination factor with OB-fold)
- ARRB2 (arrestin beta 2)
- RPN1 (ribophorin I)
- HTATSF1 (HIV-1 Tat specific factor 1)
- CYP4A11 (cytochrome P450 family 4 subfamily A member 11)
- HSPH1 (heat shock protein family H (Hsp110) member 1)
- PTK2B (protein tyrosine kinase 2 beta)
- AICDA (activation induced cytidine deaminase)
- CEP57 (centrosomal protein 57)
- SLC25A14 (solute carrier family 25 member 14)
- EGFR (epidermal growth factor receptor)
- ALOX5AP (arachidonate 5-lipoxygenase activating protein)
- ACTN2 (actinin alpha 2)
- ICAM1 (intercellular adhesion molecule 1)
- CDKN1C (cyclin dependent kinase inhibitor 1C)
- ABCA5 (ATP binding cassette subfamily A member 5)
- TMCO1 (transmembrane and coiled-coil domains 1)
- ANKRA2 (ankyrin repeat family A member 2)
- EIF2B1 (eukaryotic translation initiation factor 2B subunit alpha)
- EVL (Enah/Vasp-like)
- HDAC6 (histone deacetylase 6)
- DMAC2L (distal membrane arm assembly component 2 like)
- GNA12 (G protein subunit alpha 12)
- TWF2 (twinfilin actin binding protein 2)
- SOX11 (SRY-box transcription factor 11)
- AQP1 (aquaporin 1 (Colton blood group))
- STAT5B (signal transducer and activator of transcription 5B)
- ANGPTL2 (angiopoietin like 2)
- DHRS2 (dehydrogenase/reductase 2)
- ADAM23 (ADAM metallopeptidase domain 23)
- PTPRK (protein tyrosine phosphatase receptor type K)
- PLXNA1 (plexin A1)
- DDIT4 (DNA damage inducible transcript 4)
- ARHGAP32 (Rho GTPase activating protein 32)
- FHL2 (four and a half LIM domains 2)
- ADCY10 (adenylate cyclase 10)
